Organism: Mus musculus
Source: Enrichr library HDSigDB Mouse 2021
Set type: gene signatures collected for Huntington's disease research
Resource: https://www.hdinhd.org/

Genes (284):
Muc1, Lalba, Tmco5b, Scnn1a, Htr4, Pde6c, Rnf183, Cish, Prnd, Nron, Rad51ap2, H2ac4, Amigo3, Pdp1, Osm, Cd200r3, Adrb1, Nab2, Ccr10, Tiparp, Dnajb13, Midn, Reg4, Cdkn1a, Lgals2,
Slc34a3, Tslp, Ptger2, Fgf10, Dusp5, Egr4, Phlda1, Nkx6-1, Rnd3, Nr4a2, Barhl2, Adam2, Rgs2, Rel, Arc, Ptges3l, Plk2, Cpne7, Crem, Ackr4, Cdc25c, Meox2, Hand1, Per2, Ccl3,
Gpx2, Inhba, Vwce, Lrrc69, Tymp, Mansc4, Tex22, Odf1, Dusp6, Csf3, Anxa10, Mxd3, Klhl40, Cidec, Mc2r, Hspa14, Afm, Slc9a3, Ciart, Rab44, Slc10a1, Nrn1l, Arl13a, Serpina12, Areg,
Ascl2, Slc25a25, Nxph4, Adh7, Spp2, Prop1, Bsnd, Fst, Frmd6, Dusp12, Scn4a, Calhm3, Pvr, Dgkk, Csnk2a2ip, Rcvrn, Lrrc10b, Dusp4, Gprc5a, Arid3b, Cxadr, Sertad1, Trib1, Isl2, C1qtnf9,
Plaat5, Slc5a1, Vrtn, Fut2b, Nts, Lipg, Bhlhe40, Egr1, Cdh17, Blk, Ampd1, Sox18, Lyzl4, Magix, Asb14, Gpr3, Clec9a, Tmem156, Clrn3, Adad2, Hbegf, Dusp14, Zdbf2, Gpr19, Ccr8,
Fos, Junb, Hoxa6, Pmis2, Asb9, Per1, Tpbg, Mat1a, Nptx2, Sik1, Depp1, Tshb, Coq10b, Cldn15, Fbxo39, Ptprcap, Hmgcr, Sucnr1, Gjb5, Plk3, Shisa3, Trav15-1-dv6-1, Gadd45b, Cfap77, Dio3,
Tafa3, Ankrd22, Plekhg6, Cyp26a1, Umodl1, Kcnk7, Fam151a, Rara, Hic1, Cfap47, Nanp, Glp2r, Sstr2, Ccdc188, Cep295nl, Stx11, Dnajb5, Kdm7a, Epha2, Il1b, Cited4, Irs2, Prdm14, Pate2, Wnt8b,
Klf14, Bcl3, Gmppb, Ccr3, Asb10, Taf7l2, Cebpe, Bcl2l15, Icos, Spesp1, Usp44, Npffr1, Batf, Il17re, Capstert, Tcf23, Stkld1, Ovca2, Spty2d1, Kncn, Gpr6, Mir155hg, Ifitm5, Trim40, Grm2,
Stbd1, Acmsd, Il7, Maff, Npy2r, Rasef, Ccdc198, Nr4a3, Golt1a, Egr3, Spata2l, Tlr8, Atf3, Egr2, Klk9, Hoxc6, Kdm6b, Slc7a8, Cbx8, Liph, Dusp2, Npb, Kcng2, Eef1akmt3, Arl5b,
Hsf5, Vgf, Saxo1, Kcnk18, Nmrk2, Sctr, Zfp57, Dao, Xkr9, Klf10, Nr4a1, H3c15, Art1, Fscn2, Twist1, Vwa7, Bhlhe41, Saa2, Sertad3, Frat2, Mgarp, Mest, Satl1, A3galt2, C1ql2,
Prr15, Impg1, Mnt, B3gnt4, Homer1, Nkx2-3, Plin1, Otof, Jph2, Krt75, Cenpi, Myh2, Npsr1, Pkhd1, Btg2, Ptgs2, Fosb, Avil, Btnl9, Fosl2, Ccnd2, Rnase6, Hmmr, Tnfrsf10b, Nfkbid,
Alx3, Dusp1, Pcsk1, Csrnp1, Duoxa1, Scimp, Fndc9, Cybb, Stk40

Set: Genes Changed By 3.2 Mg/Kg PDE10A Inhibitor In Striatum Of HdhQ175 Mice GSE89505
Study: GSE89505
